VNN2
Homo sapiens, Harmonizome dataset LINCS L1000 CMAP CRISPR Knockout Consensus Signatures

vanin 2. This gene product is a member of the Vanin family of proteins that share extensive sequence similarity with each other, and also with biotinidase. The family includes secreted and membrane-associated proteins, a few of which have been reported to participate in hematopoietic cell trafficking. No biotinidase activity has been demonstrated for any of the vanin proteins, however, they possess pantetheinase activity, which may play a role in oxidative-stress response. The encoded protein is a GPI-anchored cell surface molecule that plays a role in transendothelial migration of neutrophils. This gene lies in close proximity to, and in same transcriptional orientation as two other vanin genes on chromosome 6q23-q24. Alternatively spliced transcript variants encoding different isoforms have been described for this gene. [provided by RefSeq, May 2011] (NCBI Entrez Gene Database, 8875)

Link: https://ncbi.nlm.nih.gov/gene/8875
Set type: gene perturbation
Association: gene-gene associations by differential expression of gene A following perturbation of gene B
Measurement: gene expression by L1000 assay

Increased expression (249):
RPS4Y1, KDM5D, EIF1AY, TFPI, CHEK2, TATDN2, CSRP3, STOM, SNX11, CP, MDFIC, OLFM1, MAGEA3, NRN1, CLU, CFH, NTS, CPM, HBB, LUM, HILPDA, SERPING1, TMEM47, LAPTM4B, VSIG4,
ZDHHC6, ENPP2, DDX3Y, IGFBP5, NQO2, HLTF, HOXB7, PCLAF, PRDX2, BCHE, AK4, RHOA, CENPX, POLE2, BST2, MS4A4A, COMMD10, PGAM1, PLOD2, AKR1C3, SRSF1, TMEM100, HOXB6, TNC, SNX10,
MS4A6A, HOPX, CBX1, HNMT, MGP, KIF20A, PBK, CCNA2, LOX, DPYD, DLGAP5, CNR1, SDC2, PSMA3, RDX, FOXF1, CXCL9, C7, TMEM126B, RNASEH2A, SSBP2, ARPC5, KYNU, TFDP1, BIRC5,
LYVE1, HACD3, CA9, PRDX4, C1S, NUSAP1, SELENOT, TMEM14A, ID2, TOP2A, TRAM1, CCR5, PEX3, ATP5MC1, CKS1B, RPA3, ATG5, TUBB2A, GPI, RACGAP1, ASF1B, GIMAP5, SPC25, VKORC1, BMI1,
CHN1, NMD3, CD99, TTK, LMO2, PCNA, IMPA2, LSM3, PRC1, TSPAN6, UGP2, USP9Y, EZH2, COL15A1, GPX3, CD2, PIR, PAICS, MECOM, UQCRC2, PBX1, GANAB, SAP30, AK2, STMN1,
SPARCL1, MRPL42, DLG1, ADAMTS1, TMT1A, TFEC, B3GALNT1, ARL6IP5, ERAP2, TRMT5, NNT, DCPH1, HPRT1, ENO2, TMX1, ANP32E, GEMIN2, CDKN3, RAD23B, LAIR2, LGALS13, CITED2, PRKAG1, PRIM1, RARRES2,
DIO2, GCK, COXFA4L2, NHERF1, CPS1, GET1, CD53, ENPEP, POP5, SAMSN1, PHB1, CAV1, STC1, DRC9, SUV39H1, CD36, B3GNT1, CARHSP1, KMO, CD163, COMMD3, CCR1, L1CAM, DUT, C1QB,
NREP, CCNB2, BAG2, ELAVL1, LAGE3, TMEM230, BTBD3, IDE, SCD, SLA, CHGB, EGLN3, SPART, FBXO9, MRPL48, DMAC2L, SPARC, MAGEA12, CCL8, OXSM, SLC6A8, NCKIPSD, ITM2A, PAX6, MTHFD1,
EDNRB, IGF2BP3, NR2F1, PSMA2, SMAD6, YIPF5, PTTG1, NETO2, TRAF1, RNF14, VBP1, AUH, EFEMP1, PMF1, SMC2, SUB1, NUP37, BHMT2, DHPS, AIM2, CDCA3, DCTN3, MAN1C1, HDHD5, HSD17B4,
CCNB1, SNUPN, GLUL, OIP5, MRPS28, RIOX2, ARB2A, AMH, ALDH1A2, MRPS18B, GSTO1, LMBRD1, EIF3I, CETN2, RBBP4, PEX2, SELENOP, SAR1B, POLA2, AKAP7, PGM1, FKBP1B, CPVL, ITGB3BP

Decreased expression (248):
XIC SIRT3 CTNND1 MAP7 AZGP1 DLK1 SMC1A LCN2 ADD3 PEG10 IPO13 HLA-DQA1 AREG MYO6 SPOCK1 BLNK MX1 CCN2 IFI27 INHBA PTPRE FTH1 APOD PRUNE2 JMJD6
TTC39A CD9 CDH1 TACC2 NEBL MICAL2 LEFTY1 MUC2 TGFA DNAJC6 ANKRD11 RUBCNL SUPV3L1 MLPH ATF3 IER5 CLDN3 ZFP36L2 SPINT1 SIK1 KRT5 IFRD1 FAM171A1 OLFM4 ALCAM
GNAS DDAH1 INAVA AOC1 HERC6 PRG2 MYB TARP PERP S100A10 POU2AF1 PABPC4 ISG15 HTRA1 PELI1 RHBDF1 SNCA SCGB2A2 PPP1R15A NDRG4 SOX9 GADD45A CEMIP TUBB2B PCDH9
SCGB2A1 PRSS8 SCG5 SLC12A2 IRF7 CLDN8 FN1 ECM1 KRT14 TPSAB1 VPREB1 KDM6A SLC26A3 ABAT LGALS4 EIF5A SERPINA1 MKNK2 COL9A2 MZB1 TFPI2 PLEKHM1 CD79A JCHAIN SCUBE2
HSPH1 QPCT PTK2B NTRK2 SEMA5A LYN MT1X COG2 UBAP2 EPS8L2 SFRP4 EPCAM XPNPEP1 ARHGAP22 JAG1 LSM5 TUBA4A MICAL1 TUFT1 FLII RRAGC IFI6 CTBP2 THBS1 LAMC2
MXRA7 HMOX1 CEACAM5 KRT15 PRTN3 JUP WIPI1 XYLT1 JADE3 SCNN1A BMP2 KLF2 H1-0 KRT20 PIEZO1 YBX3 NT5E KLHL21 BIK TMEM41B CLIP2 HMGA1 USP47 CHD7 GAB2
LRRC15 KRT81 DDX3X HMGCS2 IRS2 PDCD4 DSP DHRS2 NAV2 PTPRD IGLL1 ABHD2 CHI3L1 HBEGF GLS DEGS1 SAMD4A KLF6 SCPEP1 CTSD GABRP NPTX2 MAP1LC3B TNIK PRSS3
GAREM1 NFATC3 EIF3F ISG20 ST14 ICAM2 KLHL24 TNFRSF10B NLRP2 RELB MAMLD1 DPEP1 MAPKBP1 DKK3 MAP9 NOTCH2NLA KIF13B STK39 POLR2D COMP CAST STAT1 KDM6B HSPA1A DNAJB2
KLK5 DUSP8 C3orf52 TUBA1A PXDC1 TCL1A SLC38A1 CYP4B1 SRPX SERPINI1 TPP1 NVL ATP8B1 PPIB KRT19 DTX4 CHST15 SP100 PLXNB2 MYO1D ARHGEF4 PLA2G4C NAMPT GPRC5A EPB41L4B
GALNT3 CX3CR1 WLS BCAS1 ARMCX1 RIC8A MYO1B MFAP3L TIPARP C1orf56 FAM111A ITM2C NDE1 CCDC93 RNF43 ANXA3 NPIPB3 MDK CDH17 CD37 AZU1 NOL3 PER1
